LJP005 BT20 24H-SB590885-3.33
Homo sapiens, Enrichr library LINCS L1000 Chem Pert

Set type: genes differentially expressed after treatment with a drug or compound
Resource: https://clue.io/

Up-regulated or higher (33):
- ACTG2 (actin gamma 2, smooth muscle)
- ASCL1 (achaete-scute family bHLH transcription factor 1)
- CD55 (CD55 molecule (Cromer blood group))
- CNN1 (calponin 1)
- CXCL8 (C-X-C motif chemokine ligand 8)
- DKK1 (dickkopf Wnt signaling pathway inhibitor 1)
- DUSP4 (dual specificity phosphatase 4)
- DUSP5 (dual specificity phosphatase 5)
- ELOVL2 (ELOVL fatty acid elongase 2)
- EPCAM (epithelial cell adhesion molecule)
- F2RL1 (F2R like trypsin receptor 1)
- FOSL1 (FOS like 1, AP-1 transcription factor subunit)
- GAL (galanin and GMAP prepropeptide)
- GDF15 (growth differentiation factor 15)
- GREM1 (gremlin 1, DAN family BMP antagonist)
- HPCAL1 (hippocalcin like 1)
- IER3 (immediate early response 3)
- ITGA6 (integrin subunit alpha 6)
- KLF4 (KLF transcription factor 4)
- KRT81 (keratin 81)
- LAMA3 (laminin subunit alpha 3)
- LMOD1 (leiomodin 1)
- MAFF (MAF bZIP transcription factor F)
- MMP12 (matrix metallopeptidase 12)
- MYC (MYC proto-oncogene, bHLH transcription factor)
- MYH11 (myosin heavy chain 11)
- PHLDA2 (pleckstrin homology like domain family A member 2)
- PLAT (plasminogen activator, tissue type)
- SLC35F2 (solute carrier family 35 member F2)
- TFF1 (trefoil factor 1)
- TMEM158 (transmembrane protein 158)
- TOX3 (TOX high mobility group box family member 3)
- TSPAN8 (tetraspanin 8)

Down-regulated or lower (39):
NOTCH3, TNNC1, PLAAT4, TSC22D3, PDGFC, MAGEA3, SEL1L3, FOLR1, NPR3, PDZD2, PTPRK, RBP1, TPBG, MAGEA6, SCG5, ERBB2, GALNT1, DHRS2, ACTR2, SELENOP, CFB, TMT1A, OLFML2A, SLC39A8, AKR1C2,
BAMBI, MFAP2, LTF, RGL1, CYP4B1, SLPI, PLBD1, DTX4, AKR1C1, AHR, EFEMP1, BCAM, MSLN, MN1
